LEF1
Homo sapiens, Harmonizome dataset LINCS L1000 CMAP CRISPR Knockout Consensus Signatures

lymphoid enhancer-binding factor 1. This gene encodes a transcription factor belonging to a family of proteins that share homology with the high mobility group protein-1. The protein encoded by this gene can bind to a functionally important site in the T-cell receptor-alpha enhancer, thereby conferring maximal enhancer activity. This transcription factor is involved in the Wnt signaling pathway, and it may function in hair cell differentiation and follicle morphogenesis. Mutations in this gene have been found in somatic sebaceous tumors. This gene has also been linked to other cancers, including androgen-independent prostate cancer. Alternative splicing results in multiple transcript variants. [provided by RefSeq, Oct 2009] (NCBI Entrez Gene Database, 51176)

Link: https://ncbi.nlm.nih.gov/gene/51176
Set type: gene perturbation
Association: gene-gene associations by differential expression of gene A following perturbation of gene B
Measurement: gene expression by L1000 assay

Increased expression (250):
XIC KRT14 DEFB1 SSBP2 SOX9 SYNGR3 DNAJC6 TM4SF1 CDKN1A CADM1 SIK1 ATP6V1D FGG CNOT4 PEG10 KRT23 BASP1 SLC2A1 CYP4B1 TUBA4A OXA1L HSPA1A FOLR1 KRT17 HMOX1
ATF3 GEM EFHD1 KRT7 ZMAT3 S100A7 HSPH1 RCAN1 RRAGD GPRC5A ID3 MT1X PDZK1IP1 STAT3 FGF13 CLU KYNU RRS1 CYB5R1 SLC5A6 CA2 H2BC5 OPN3 PLK2 APOBEC3B
POU2AF1 MICB ELL2 HSPA6 AREG TTR EIF5B TFAP2C SCGB2A2 KRT16 SLPI DNAJA3 NFATC3 PRPF4 NMNAT2 STEAP3 DNAJB1 CD59 SGCE KRT81 SERPINA1 GAB2 CSRP1 DNAJB9 RAPGEF2
PTP4A1 RGCC BRCA1 STC2 RBM34 H2AC6 EEIG1 TRIM22 ATP6V1C1 PPP1R15A ATP6V1H UNC45A NID1 SLC4A1 PMAIP1 STC1 SULT1C2 CALB1 SLC31A2 GPM6B TCN1 CRISP3 RBM47 DAXX QPRT
TSC22D1 PON2 CREB3L2 THY1 CYP27B1 SUPV3L1 PAWR L1CAM NEFM KRT6B KLF7 NCALD TFRC HSPA8 NEU1 ELMO1 GADD45A IER5 ASNS FGA IL1B MICAL2 CITED2 CLDN10 PAX5
SLC30A1 PELI1 TOB1 SLC2A3 SLC19A2 FGB ARHGEF3 UQCRH CCDC6 BRD4 TNS3 VSNL1 SLC6A14 ALDH5A1 RABGGTB AKR1B10 EPB41L4B ZNF185 MUC5B HSPA9 SERTAD2 AIM2 SELENOP PRSS23 RHOB
SERINC5 CD55 DNAJB6 VAPA BLNK METRN OLFML2B CRYAB IL6 FLNA CCN2 PTPRZ1 PTGES ALCAM RIPK2 CTTN TRIM29 MAP3K9 ID1 LAMC2 OSMR PGBD5 PIP H2BC9 JUNB
MMD RTL8C HBD HSPA4L MZB1 AZIN1 SPRR2B TICAM1 VAMP8 HTRA2 MGLL KDM6A RSL1D1 RAB9A LAMA3 LBH INHBB BATF ABHD5 MT1HL1 HCCS TNFAIP1 OSBPL9 WIPI1 ITGA3
MAGEA1 COL5A2 INA KLK5 ADCY9 HP COX7A2L MT1H LRRC8D S100A12 SOCS1 LMCD1 DNAJB2 RUNX1 LY75 TRIB3 P4HA2 LEF1 CALML5 PDCD4 SPTLC2 MLLT11 SPTAN1 XK VTN
SH3YL1 MUC16 RNASE3 NCF2 EGF HSPA5 MAN2A1 SIK3 RAPGEF5 ITPR1 ACKR1 IGF2BP3 DNAJA1 PRPF3 WNK1 ZBED2 BTK SPOCK2 CLC ENTPD1 CD79A PPIF RHCG EIF1B ATP6V1A

Decreased expression (250):
RPS4Y1, TIMM22, ZDHHC6, PLA2G2A, FHL1, GNAS, FBN2, LGALS1, ALDH1A2, ALDH7A1, PLN, DES, OLFM4, BCHE, SERPINF1, LGR5, CASP10, KDM5D, COG7, EIF1AY, CHEK2, GINS1, COLEC12, EMP3, SERPINB6,
CD2, SRC, LYZ, PDLIM3, TFF1, DDX3Y, DACH1, REG3A, ADAMDEC1, CASP1, ANXA10, MAOA, PTTG1, RAMP1, LGALS13, HOPX, CXCL11, INSM1, TMEM158, REG1B, KLK3, MYBPC1, PTGIS, CXCL14, HPGD,
PRUNE2, LGALS4, PNKP, BIRC5, SCD5, ACTN2, CDKN2C, POSTN, TYROBP, IFI6, GBP1, SSPN, FXYD1, THAP12, NPM3, FAR2, MEIS2, CASP2, FIS1, SLC2A4RG, GSTT2, ELOVL6, STON1, FSTL1, MMP12,
GIMAP4, CTNNB1, LPAR6, CSTA, ZNF22, NPY, HS3ST1, STK39, TIMP3, CALR, FXYD6, DEFA6, FOXM1, SELENOW, SIVA1, CRY1, GALNT11, TRIP13, DEFA5, NCAPD3, ASRGL1, OPHN1, CYP2A6, CENPBD2P, NAE1,
USP9Y, POLE2, ENTPD6, UBE2S, PRMT1, KLK2, ABHD2, NPIPB3, AGAP1, CCR2, PCP4, PLOD2, RAD21, LIG1, PRELID3B, PSRC1, DKK2, SPINK4, ATP1A2, CA9, ARL6IP1, EFEMP2, EMX2, HMGB2, IL33,
PAN2, CXCL9, MATN2, ANP32A, PAGE4, PAFAH1B3, FABP5, TPM2, MYH11, MEOX2, NELFCD, HSD11B1, GNG10, SORD, MMP7, GZMK, HNRNPL, LSR, NPEPL1, CSRP3, FADS1, PPP1R1A, STEAP1, MSMB, NPR3,
CKM, NELL2, HMGN4, FABP7, CD3D, PIMREG, MAD2L1, LOC730101, ADRA2A, ADH1B, SPA17, LOX, CYP3A5, TPM3, MOXD1, HADHA, NETO2, ITGA4, REG1A, DLGAP5, PSMB9, AXL, CEACAM5, TFPI, GSTA4,
MACROD1, UBA3, EIF5A, SKP2, CD8A, BCL11B, PRMT2, TCEAL9, TSPAN13, ACP3, CDH2, NMU, ISL1, IL1RAP, GPX1, EPS8, BMP4, EPHA3, PHYH, GMPR, RNASEH2A, ALDH1A1, HPGDS, PRDX3, SOX11,
PDLIM5, RHOBTB1, PPP3CB, COL1A2, RANBP1, MB, AMPD1, SLC25A11, LRP4, CD69, CDKN3, HOXB13, MIS18A, SPARC, NQO2, RBL2, PITPNC1, TGFB1I1, HS3ST3A1, PTOV1, OIP5, MYOT, MYH2, SYNM, PIN1,
MANSC1, PIGT, KCNN2, ALDH9A1, PRDX2, COG4, RGS1, LOXL1, MYL1, RNF125, CCL19, GLCE, DTYMK, TKTL1, MYL2, GTSE1, MRPL16, PRKCB, DAPK1, CSK, NYNRIN, ICMT, TIMELESS, TMEM47, THYN1
